Gene list: FAM83H
Species: Homo sapiens
Database: Harmonizome dataset CM4AI KOLF21J CRISPRi Gene Perturbation Atlas
Description: family with sequence similarity 83, member H. The protein encoded by this gene plays an important role in the structural development and calcification of tooth enamel. Defects in this gene are a cause of amelogenesis imperfecta type 3 (AI3). [provided by RefSeq, Mar 2010] (NCBI Entrez Gene Database, 286077)
Set type: gene perturbation
Association: gene-gene perturbation associations by differential expression of gene A following perturbation of gene B
Measurement: gene expression by RNA-seq

Increased expression (230):
ART1, COLEC10, IFIT2, RTBDN, ITPKA, ADRB1, GJB5, GRIN1, TRPM5, KCNH3, LEKR1, GATA4, TEKT2, TNN, AGBL4, AMBP, ZPBP, GNG8, NR4A3, IFIH1, ACP7, IQCN, IZUMO1, SIGLECL1, SOX7,
CHRND, CELF3, STKLD1, BSND, OR52H1, KLHL31, AKAP3, IGFL3, CD6, ANKRD22, CXCL1, F7, GNAT1, CRX, PHYHIPL, MEIKIN, SLC44A4, BFSP2, CAPS, PGBD4, FAM221B, TRIM73, TGFB3, FABP1, SLC22A13,
DGAT2L6, MYBPC3, AZGP1, NME5, CSTL1, BMP8A, FETUB, SLC23A3, CSNK2A3, C5orf58, SPDYE8, OTOF, YIPF7, ST6GALNAC2, PROP1, AANAT, CAPN9, GPR35, VN1R1, ASB11, CCDC9B, DERPC, GMCL2, MAP3K4-AS1, DUSP13B,
SPMIP8, DEFB109B, TMEM238L, EZHIP, CCDC187, GK3, PLAAT4, MLN, APOBEC3H, CYP2C9, FAM186A, SAXO5, SLC9A2, TLR2, DNASE2B, GPR83, PTP4A1, MEOX2, DAO, MYOC, PLB1, ARHGAP15, SRPK3, XKR3, C15orf62,
PRDM6, SYT15, ACE2, NOXA1, LRRC72, FGFBP1, EDAR, CST1, ENTPD8, SLC6A12, IFNL4, IL40, KLK5, TBC1D28, SPATA9, LPAR6, ACKR3, TECRL, ITGB7, CACNA2D4, NIPSNAP1, PADI3, MAPK11, ACSM1, EDN3,
TNR, MAMDC4, MRLN, PIH1D2, KCNK7, VAX2, S100Z, APOH, TAS2R50, GOLGA6C, HSF4, AGR2, CALHM3, RIPPLY2, PPP1R3A, TF, GPR78, EFCC1, SLN, PRSS21, TYR, KLHDC1, KCNA2, RNASE9, OTP,
LAMB4, GBX1, SPAG6, MPP4, FCER1G, MRGPRX3, SH2D1B, INSL6, OR4M2, FOXG1, TMEM88, PRSS33, ZNF648, ASCL3, GPR61, CTSS, DND1, ZC3H11B, LHX5, DBH, CSDC2, GPRC5A, MYO3B, LINC02560, LGR6,
ADAMTS4, COL12A1, SORCS3, BRINP2, MAN1A2, MED9, NPIPA6, PROC, ASNS, ACTN2, CREB3L1, PTGR3, DNAJC14, TUBB3, CARD10, DRD3, CFB, PTDSS1, ZNF492, RAB11FIP1, FZD7, NADK2, TBC1D8B, VCAN, SNX18,
LY6G6D, RBPJL, GDA, ZNF610, PLA2G10, BNC1, ST8SIA4, CACNG6, GP1BA, FGF4, BHLHE41, AADACL3, SLC22A1, CNTFR, NHERF1, ZFC3H1, MAD1L1, OVCH2, ARL1, UBE3C, CUL4A, WWP1, POLR2L, RPSA2, SLC22A17,
UBE4A, KATNB1, TUBGCP4, ZNF66, MAP3K5

Decreased expression (105):
- CCDC22 (CCC complex scaffolding subunit CCDC22)
- PEX10 (peroxisomal biogenesis factor 10)
- EXOC8 (exocyst complex component 8)
- EML5 (EMAP like 5)
- EFNA1 (ephrin A1)
- CORT (cortistatin)
- TTPA (alpha tocopherol transfer protein)
- GRIN2C (glutamate ionotropic receptor NMDA type subunit 2C)
- NWD2 (NACHT and WD repeat domain containing 2)
- ZNF804A (zinc finger protein 804A)
- KIAA1755 (KIAA1755)
- STAP1 (signal transducing adaptor family member 1)
- MAFA (MAF bZIP transcription factor A)
- FAN1 (FANCD2 and FANCI associated nuclease 1)
- CD300A (CD300a molecule)
- PAX6 (paired box 6)
- INKA1 (inka box actin regulator 1)
- TMPRSS5 (transmembrane serine protease 5)
- BCO2 (beta-carotene oxygenase 2)
- NPIPB7 (nuclear pore complex interacting protein family member B7)
- SAMD11 (sterile alpha motif domain containing 11)
- ESR1 (estrogen receptor 1)
- SVEP1 (sushi, von Willebrand factor type A, EGF and pentraxin domain containing 1)
- C1orf53 (chromosome 1 open reading frame 53)
- HEATR9 (HEAT repeat containing 9)
- OR52A5 (olfactory receptor family 52 subfamily A member 5)
- CYP2A13 (cytochrome P450 family 2 subfamily A member 13)
- TBX15 (T-box transcription factor 15)
- LCP2 (lymphocyte cytosolic protein 2)
- NUTM2E (NUT family member 2E)
- HSPA1L (heat shock protein family A (Hsp70) member 1 like)
- BCL2L2 (BCL2 like 2)
- QTMAN (queuosine-tRNA mannosyltransferase)
- TTLL10 (tubulin tyrosine ligase like 10)
- RAB40A (RAB40A, member RAS oncogene family)
- RRH (retinal pigment epithelium-derived rhodopsin homolog)
- KLK4 (kallikrein related peptidase 4)
- PRSS51 (serine protease 51)
- ERAP1 (endoplasmic reticulum aminopeptidase 1)
- PNPLA7 (patatin like domain 7, lysophospholipase)
- ACOT8 (acyl-CoA thioesterase 8)
- SOCS2 (suppressor of cytokine signaling 2)
- ZBTB22 (zinc finger and BTB domain containing 22)
- RFX4 (regulatory factor X4)
- ARPC5 (actin related protein 2/3 complex subunit 5)
- PDLIM1 (PDZ and LIM domain 1)
- MLKL (mixed lineage kinase domain like pseudokinase)
- BCHE (butyrylcholinesterase)
- PDE2A (phosphodiesterase 2A)
- RAB2B (RAB2B, member RAS oncogene family)
- GNAS (GNAS complex locus)
- CCZ1B (CCZ1B vacuolar protein trafficking and biogenesis associated)
- CYP46A1 (cytochrome P450 family 46 subfamily A member 1)
- ATOSB (atos homolog B)
- NBPF10 (NBPF member 10)
- RNF128 (ring finger protein 128)
- SERF1B (small EDRK-rich factor 1B)
- TBC1D9 (TBC1 domain family member 9)
- SRRM5 (serine/arginine repetitive matrix 5)
- NCOR2 (nuclear receptor corepressor 2)
- ACTRT3 (actin related protein T3)
- UBB (ubiquitin B)
- SSR3 (signal sequence receptor subunit 3)
- TXNRD3 (thioredoxin reductase 3)
- ADHFE1 (alcohol dehydrogenase iron containing 1)
- FUT4 (fucosyltransferase 4)
- EMX1 (empty spiracles homeobox 1)
- IDUA (alpha-L-iduronidase)
- TGFB2 (transforming growth factor beta 2)
- HACD2 (3-hydroxyacyl-CoA dehydratase 2)
- ADAMTS5 (ADAM metallopeptidase with thrombospondin type 1 motif 5)
- PHLDA2 (pleckstrin homology like domain family A member 2)
- CDR2 (cerebellar degeneration related protein 2)
- PHLPP2 (PH domain and leucine rich repeat protein phosphatase 2)
- RC3H2 (ring finger and CCCH-type domains 2)
- CEBPZOS (CEBPZ opposite strand)
- STK39 (serine/threonine kinase 39)
- TRMT13 (tRNA methyltransferase 13)
- NGDN (neuroguidin)
- PLA2G7 (phospholipase A2 group VII)
- ZNF514 (zinc finger protein 514)
- RAD51AP1 (RAD51 associated protein 1)
- UNC5C (unc-5 netrin receptor C)
- TMTC1 (transmembrane O-mannosyltransferase targeting cadherins 1)
- ENTPD4 (ectonucleoside triphosphate diphosphohydrolase 4)
- RUBCNL (rubicon like autophagy enhancer)
- ZNF275 (zinc finger protein 275)
- YTHDF1 (YTH N6-methyladenosine RNA binding protein F1)
- ZNF623 (zinc finger protein 623)
- GTF2H2 (general transcription factor IIH subunit 2)
- STAU1 (staufen double-stranded RNA binding protein 1)
- GON4L (gon-4 like)
- PSENEN (presenilin enhancer, gamma-secretase subunit)
- PSMB3 (proteasome 20S subunit beta 3)
- EIF3J (eukaryotic translation initiation factor 3 subunit J)
- SRSF11 (serine and arginine rich splicing factor 11)
- SH3BP2 (SH3 domain binding protein 2)
- SH3PXD2B (SH3 and PX domains 2B)
- SLC35B4 (solute carrier family 35 member B4)
- LPCAT4 (lysophosphatidylcholine acyltransferase 4)
- SNRK (SNF related kinase)
- GPN3 (GPN-loop GTPase 3)
- NDUFB2 (NADH:ubiquinone oxidoreductase subunit B2)
- STMN1 (stathmin 1)
- PRICKLE2 (prickle planar cell polarity protein 2)
